Organism: Homo sapiens
Source: Harmonizome dataset Carcinogenome Chemical Perturbation Carcinogenicity Signatures
Set type: small molecule perturbation
Association: gene-small molecule perturbation associations by differential expression of gene following small molecule perturbation
Measurement: gene expression by L1000 assay

Increased expression (4):
RBP4 KCTD5 LGMN PHKA1

Decreased expression (14):
- GADD45B (growth arrest and DNA damage inducible beta)
- HMG20B (high mobility group 20B)
- TCEA2 (transcription elongation factor A2)
- LYPLA1 (lysophospholipase 1)
- MAP4K4 (mitogen-activated protein kinase kinase kinase kinase 4)
- GDF15 (growth differentiation factor 15)
- DSG2 (desmoglein 2)
- TLE1 (TLE family member 1, transcriptional corepressor)
- LYPLA1-TCEA1 (LYPLA1-TCEA1 readthrough)
- NRIP1 (nuclear receptor interacting protein 1)
- KRT14 (keratin 14)
- KDM3A (lysine demethylase 3A)
- MYLK (myosin light chain kinase)
- RB1CC1 (RB1 inducible coiled-coil 1)

Gene set: CRCGN017_MCF10A.TP53.M_24H:D04
s26948 10.0 um perturbation at 24 h in MCF10A.TP53.M (Carcinogenome)
